Organism: Homo sapiens
Source: Harmonizome dataset Tahoe Therapeutics Tahoe 100M Perturbation Atlas
Set type: drug perturbation
Association: gene-drug perturbation associations by differential expression of gene following drug perturbation
Measurement: gene expression by RNA-seq

Increased expression (100):
- DTNA (dystrobrevin alpha)
- NUP58 (nucleoporin 58)
- PLOD2 (procollagen-lysine,2-oxoglutarate 5-dioxygenase 2)
- MYH9 (myosin heavy chain 9)
- EEF2 (eukaryotic translation elongation factor 2)
- RPS12 (ribosomal protein S12)
- HSP90AB1 (heat shock protein 90 alpha family class B member 1)
- EPB41L2 (erythrocyte membrane protein band 4.1 like 2)
- NAP1L1 (nucleosome assembly protein 1 like 1)
- ERO1A (endoplasmic reticulum oxidoreductase 1 alpha)
- SPAG9 (sperm associated antigen 9)
- PGK1 (phosphoglycerate kinase 1)
- KDM3A (lysine demethylase 3A)
- NPM1 (nucleophosmin 1)
- RPS2 (ribosomal protein S2)
- ZNF292 (zinc finger protein 292)
- SLC2A3 (solute carrier family 2 member 3)
- UBA6 (ubiquitin like modifier activating enzyme 6)
- FLNA (filamin A)
- PPP1R15A (protein phosphatase 1 regulatory subunit 15A)
- HNRNPA1 (heterogeneous nuclear ribonucleoprotein A1)
- ELL2 (elongation factor for RNA polymerase II 2)
- HSPA8 (heat shock protein family A (Hsp70) member 8)
- MCTP1 (multiple C2 and transmembrane domain containing 1)
- PSMD14 (proteasome 26S subunit, non-ATPase 14)
- HSP90B1 (heat shock protein 90 beta family member 1)
- EFNA5 (ephrin A5)
- SET (SET nuclear proto-oncogene)
- ATP13A3 (ATPase 13A3)
- LIMCH1 (LIM and calponin homology domains 1)
- HOOK2 (hook microtubule tethering protein 2)
- GBE1 (1,4-alpha-glucan branching enzyme 1)
- RPL4 (ribosomal protein L4)
- RPL37A (ribosomal protein L37a)
- ADAM9 (ADAM metallopeptidase domain 9)
- ASPH (aspartate beta-hydroxylase)
- RAB8B (RAB8B, member RAS oncogene family)
- HNRNPA2B1 (heterogeneous nuclear ribonucleoprotein A2/B1)
- P4HA1 (prolyl 4-hydroxylase subunit alpha 1)
- TRIO (trio Rho guanine nucleotide exchange factor)
- SRRM2 (serine/arginine repetitive matrix 2)
- RPL23 (ribosomal protein L23)
- GLS2 (glutaminase 2)
- UGCG (UDP-glucose ceramide glucosyltransferase)
- RPS17 (ribosomal protein S17)
- HELZ (helicase with zinc finger)
- NDRG1 (N-myc downstream regulated 1)
- KTN1 (kinectin 1)
- LUC7L3 (LUC7 like 3 pre-mRNA splicing factor)
- BNIP3 (BCL2 interacting protein 3)
- ACTG1 (actin gamma 1)
- UBR5 (ubiquitin protein ligase E3 component n-recognin 5)
- CXCL8 (C-X-C motif chemokine ligand 8)
- MALT1 (MALT1 paracaspase)
- WDR45B (WD repeat domain 45B)
- RPL3 (ribosomal protein L3)
- PRKCE (protein kinase C epsilon)
- HSP90AA1 (heat shock protein 90 alpha family class A member 1)
- ERRFI1 (ERBB receptor feedback inhibitor 1)
- SMAP1 (small ArfGAP 1)
- HIVEP2 (HIVEP zinc finger 2)
- CRIM1 (cysteine rich transmembrane BMP regulator 1)
- BTAF1 (B-TFIID TATA-box binding protein associated factor 1)
- RPS3 (ribosomal protein S3)
- RNF145 (ring finger protein 145)
- PICALM (phosphatidylinositol binding clathrin assembly protein)
- NCKAP1 (NCK associated protein 1)
- RPL26 (ribosomal protein L26)
- CDC73 (cell division cycle 73)
- MSN (moesin)
- EGLN1 (egl-9 family hypoxia inducible factor 1)
- ITGB1 (integrin subunit beta 1)
- CTNNB1 (catenin beta 1)
- KMT2E (lysine methyltransferase 2E (inactive))
- PBX3 (PBX homeobox 3)
- ARGLU1 (arginine and glutamate rich 1)
- MGAT5 (alpha-1,6-mannosylglycoprotein 6-beta-N-acetylglucosaminyltransferase)
- APP (amyloid beta precursor protein)
- OGT (O-linked N-acetylglucosamine (GlcNAc) transferase)
- EEF1A1 (eukaryotic translation elongation factor 1 alpha 1)
- MXI1 (MAX interactor 1, dimerization protein)
- TPM3 (tropomyosin 3)
- KHDRBS3 (KH RNA binding domain containing, signal transduction associated 3)
- FGFR1 (fibroblast growth factor receptor 1)
- CORO1C (coronin 1C)
- HNRNPU (heterogeneous nuclear ribonucleoprotein U)
- IGF2BP2 (insulin like growth factor 2 mRNA binding protein 2)
- NACA (nascent polypeptide associated complex subunit alpha)
- PABPC1 (poly(A) binding protein cytoplasmic 1)
- YWHAZ (tyrosine 3-monooxygenase/tryptophan 5-monooxygenase activation protein zeta)
- RAB6A (RAB6A, member RAS oncogene family)
- DHX15 (DEAH-box helicase 15)
- RUNX1 (RUNX family transcription factor 1)
- PRELID2 (PRELI domain containing 2)
- SREK1 (splicing regulatory glutamic acid and lysine rich protein 1)
- PKM (pyruvate kinase M1/2)
- EXT1 (exostosin glycosyltransferase 1)
- MAP2K1 (mitogen-activated protein kinase kinase 1)
- CALD1 (caldesmon 1)
- RYBP (RING1 and YY1 binding protein)

Decreased expression (100):
GAPDH, AHNAK, MMP12, PLEKHA5, FTL, PTCHD4, PRKG1, VCL, NTM, FOXP1, RPS6, SMURF2, PDE4D, SAMD3, PTPRG, TMSB10, EGR1, CTSB, KYNU, PTPRK, IFI16, KIAA1217, RIGI, ADAMTS6, ADAM19,
MAML2, KCNMA1, ZBTB20, RAI14, ENKUR, GPC6, VIM, CDK6, EIF4G3, RBMS1, TXNRD1, SRGAP1, NETO1, SDCCAG8, ETV6, BPTF, BRIP1, ZNF804A, MDM2, ANTXR2, OSMR, LSAMP, PLCB1, GLIS3, ANK3,
MBD5, MAP4, RASAL2, FBN2, POTEF, EMP1, CHST11, KCNQ5, BMAL2, CUX1, BNC2, MAP4K4, PAPPA, TXNIP, C2CD2, CDC42BPA, MAP1B, RPS13, SIPA1L1, ASTN2, FMN1, SLC38A2, STAT1, FER, ALCAM,
MMP16, CDK12, CAVIN1, ASH1L, NRP1, VPS13B, RPL8, ANKRD28, LIMS1, TNNC1, RIMS2, WASF2, ZFP36L1, IFIT2, PHLDA1, SASH1, CSMD3, SBF2, AEBP2, PHF14, RPS15, DNER, H1-0, ADAMTS12, CACNA2D1

Gene set: Flumatinib (mesylate)_LOX-IMVI
Flumatinib (mesylate) perturbation in LOX-IMVI cell line (Tahoe Therapeutics)
